Set: BRD-K43226598_-666_MCF7_6.0_h_10.0_um
Species: Homo sapiens
Database: Harmonizome dataset LINCS L1000 CMAP Signatures of Differentially Expressed Genes for Small Molecules
Set type: small molecule perturbation
Association: gene-small molecule associations by differential expression of gene following small molecule perturbation
Measurement: gene expression by L1000 assay

Increased expression (73):
- 1060P11.3
- ABCC3 (ATP binding cassette subfamily C member 3)
- AKAP12 (A-kinase anchoring protein 12)
- ARG2 (arginase 2)
- ASNS (asparagine synthetase (glutamine-hydrolyzing))
- CALR (calreticulin)
- CHAC1 (ChaC glutathione specific gamma-glutamylcyclotransferase 1)
- CHI3L1 (chitinase 3 like 1)
- CHRDL1 (chordin like 1)
- COCH (cochlin)
- COL14A1 (collagen type XIV alpha 1 chain)
- CRABP2 (cellular retinoic acid binding protein 2)
- CSGALNACT1 (chondroitin sulfate N-acetylgalactosaminyltransferase 1)
- CYP1B1 (cytochrome P450 family 1 subfamily B member 1)
- DDIT4 (DNA damage inducible transcript 4)
- DHRS3 (dehydrogenase/reductase 3)
- DYRK3 (dual specificity tyrosine phosphorylation regulated kinase 3)
- EDEM1 (ER degradation enhancing alpha-mannosidase like protein 1)
- EDNRB (endothelin receptor type B)
- EFEMP1 (EGF-like fibulin extracellular matrix protein 1)
- EIF5A (eukaryotic translation initiation factor 5A)
- FABP4 (fatty acid binding protein 4)
- FADS1 (fatty acid desaturase 1)
- FGFR2 (fibroblast growth factor receptor 2)
- FRZB (frizzled related protein)
- FZD7 (frizzled class receptor 7)
- G0S2 (G0/G1 switch 2)
- GDF15 (growth differentiation factor 15)
- GLRX (glutaredoxin)
- GYPC (glycophorin C (Gerbich blood group))
- HBE1 (hemoglobin subunit epsilon 1)
- HMOX1 (heme oxygenase 1)
- IER3 (immediate early response 3)
- INSIG1 (insulin induced gene 1)
- LEF1 (lymphoid enhancer binding factor 1)
- LXN (latexin)
- MATN2 (matrilin 2)
- MBNL2 (muscleblind like splicing regulator 2)
- MDK (midkine)
- MEIS2 (Meis homeobox 2)
- MLLT11 (MLLT11 transcription factor 7 cofactor)
- MMD (monocyte to macrophage differentiation associated)
- MSMO1 (methylsterol monooxygenase 1)
- MTSS1 (MTSS I-BAR domain containing 1)
- NES (nestin)
- NIBAN1 (niban apoptosis regulator 1)
- OSBPL10 (oxysterol binding protein like 10)
- PDE4B (phosphodiesterase 4B)
- PIGB (phosphatidylinositol glycan anchor biosynthesis class B)
- PRAME (PRAME nuclear receptor transcriptional regulator)
- PTN (pleiotrophin)
- RBP1 (retinol binding protein 1)
- RCAN1 (regulator of calcineurin 1)
- RNASE4 (ribonuclease A family member 4)
- ROBO1 (roundabout guidance receptor 1)
- RTN1 (reticulon 1)
- RTN2 (reticulon 2)
- SELENBP1 (selenium binding protein 1)
- SERPINA1 (serpin family A member 1)
- SFRP1 (secreted frizzled related protein 1)
- SHC1 (SHC adaptor protein 1)
- SLC25A14 (solute carrier family 25 member 14)
- SLC2A6 (solute carrier family 2 member 6)
- SORL1 (sortilin related receptor 1)
- SV2A (synaptic vesicle glycoprotein 2A)
- SYNM (synemin)
- TAC1 (tachykinin precursor 1)
- TBXA2R (thromboxane A2 receptor)
- TMSB15A (thymosin beta 15A)
- TNFAIP3 (TNF alpha induced protein 3)
- TRIM2 (tripartite motif containing 2)
- UBE2L6 (ubiquitin conjugating enzyme E2 L6)
- UCP2 (uncoupling protein 2)

Decreased expression (30):
TOX3, BASP1, ENPP2, GPRC5A, PHACTR2, TNS3, RALGDS, GALNT3, SAC3D1, DUSP3, SPINK1, MCL1, KCTD12, DAB2, FABP5, KLF4, GADD45B, DDX3Y, MBP, COL5A2, CXCL13, CCDC85B, NAT1, PPFIA1, FAM30A,
CALM1, MAP7, CADM1, TCF4, SPINK2
